RHOBTB3
Homo sapiens, Harmonizome dataset LINCS L1000 CMAP CRISPR Knockout Consensus Signatures

Rho-related BTB domain containing 3. RHOBTB3 is a member of the evolutionarily conserved RHOBTB subfamily of Rho GTPases. For background information on RHOBTBs, see RHOBTB1 (MIM 607351).[supplied by OMIM, Apr 2004] (NCBI Entrez Gene Database, 22836)

Link: https://ncbi.nlm.nih.gov/gene/22836
Set type: gene perturbation
Association: gene-gene associations by differential expression of gene A following perturbation of gene B
Measurement: gene expression by L1000 assay

Increased expression (250):
LAMP5 MGP ESR1 PLK1 DACH1 SERPINA5 ZDHHC6 RGS5 C7 TMT1A HELLS TMSB15A SCNN1A PDLIM3 AURKB PDGFRA SPC25 SLIT2 NR2F6 NR2F1 FASN PEG3 ADGRF5 KIF14 ARHGAP29
UBE2S BGN DEGS1 GTSE1 TM9SF3 FRZB CHEK2 NVL TSPAN12 CPT1A IGFBP5 MYO5C IGF1 PIMREG NDC80 OIP5 COMP KIF11 SERPINF1 CDC45 PTGIS PAH INSIG1 FOXF1 RBBP8
SLC38A1 SDC2 TOP2A PBK HMGB3 CDCA3 CALD1 TMEM176B CCN2 GINS1 AEBP1 PCK1 RAPSN CEP55 SPARCL1 HMGB2 NEK2 BPHL CBX3 TMPO MATN2 CTBP2 CRLF1 DPYSL2 DLGAP5
POLE2 GPSM2 MYBL1 IGFBP1 FUT1 ALDH1A2 TUBA1A PLN LGR4 DDX39A RUFY3 TMEM204 SEPTIN10 RPA3 LIMCH1 SCD SPAG5 CRABP2 FXYD6 GALNT6 SQLE BUB3 ALB RAD51AP1 ESPL1
ANP32E NUSAP1 EFHD1 LYZ EPCAM ARID4A ISYNA1 ENOPH1 PPP2R5C GATA6 KIF20A FBXO21 TIMP3 F2R MMP2 BCHE USP7 KIFC1 SEC23A SLC2A4RG PALLD NHS ARL6IP1 KLHL23 ABHD2
KRT19 HMGN5 ENPP1 TCF21 DCPH1 SHTN1 KLHDC3 PGAM1 NRGN SIRT3 ADISSP COL10A1 ASPN DHFR CFH COL3A1 NSD2 ISOC1 BARD1 CENPF BIRC5 ASRGL1 TMEM106C LPCAT1 NTAN1
HIP1 HOXB6 RAPGEF5 MBL2 PMM2 CFI DCXR SRP9 ROCK1 COLEC11 MTERF3 CDC20 RCN2 SLC29A1 AMBP DDHD2 CCNA2 BAD RAMP1 TMEM14A RAD21 IDH2 EPHB2 TNNT1 HEY2
ZNF423 MPHOSPH9 CDH11 CDC7 CXCL14 NEIL3 GINS2 PAXIP1 CBR3 SPON2 CDC25C FBXO5 NPTX2 CDH1 LBR PRRC2A PLAT CDC42 CYP3A5 TARDBP GRB14 NELL1 SFRP4 CD93 HPR
RAB20 HNRNPA3 ESM1 SRSF6 CPB2 VEGFA PLPP3 MKKS LRRC17 NUDT6 TBC1D9 EVA1B PARPBP GAS2 TACC3 DNMT1 CIT NID1 MYBL2 PRDX3 DEK REC8 FOXM1 PLA2G2A HOXC6
CDK1 COL4A3 AKR7A3 ACAT2 ASF1B FABP1 VWA1 RMI1 IMPA2 MEIS2 RNASEH2A HMGB1 HNMT SERPIND1 ELOVL6 EXPH5 TSEN34 ENPEP SIGIRR ADIRF SHLD2 COL6A2 SAC3D1 BZW1 NUP37

Decreased expression (249):
LTF, S100A9, S100A8, GAPDH, TCN1, KRT17, KRT6A, SYNGR3, TRIM29, KRT5, RELB, CXCL8, SLPI, FXYD3, PI3, KRT14, IKBKE, CSTA, NIBAN1, PRAME, FABP5, SPRR1B, FOSL2, RALB, IRS2,
CRYAB, ATF3, S100A7, SERPINB2, KRT15, AQP3, MAGEA3, CDKN1A, CEACAM6, TENT5A, KYNU, CST7, ANXA1, ISG20, CD59, IFIT3, KRT6B, BAMBI, LGALS3BP, SAT1, IFI27, RUNX3, BASP1, TARP, GALNT7,
SLC2A1, IL1RN, EGR1, SERPINB7, IFI44L, SLC4A4, LBH, HMOX1, FABP4, DNMT3A, PKP1, SPTBN1, KRT7, COCH, REEP5, CRISP3, MAP1LC3B, ANO10, MYBPC1, TRIP6, IL32, PITX3, CLTB, IL2RG, S100A12,
GM2A, HBD, SPRR3, KRT13, TFPI2, IFITM1, TNFSF10, GPNMB, SPRR1A, SPRR2B, MYO1C, MMP8, RCAN1, AQP1, TIMM22, CA2, CXCL5, PIP, GJA1, S100P, TRIM22, PFKP, ALDH3B1, TUFT1, PDZK1IP1,
ANXA3, OAS2, ROBO1, BCL2A1, RPL36, GCNT3, GSTP1, RRAGD, TNFAIP3, FKBP11, SP110, ADAMTS1, UBE2L6, GABARAPL1, TM4SF1, DDIT3, LAMP3, JUNB, GPRC5A, CD38, AHNAK2, OAS1, PRF1, H2BC5, PADI2,
CEACAM8, MX1, RND3, HERC6, GPM6B, AKR1B1, RPS27L, APOD, CPA3, SERPINB3, IRF1, TMEM140, TRIM16, TP63, PARP12, PIP5K1B, ITGAM, MFAP3L, LY75, DNAJB2, CEBPB, FOXD1, CYP27B1, HK2, CSGALNACT1,
TAP1, PPL, MT1X, PLAUR, MAP4K4, CAPN3, CNOT4, TPD52L1, PRDX6, CREB3L1, JMJD6, BMP7, SLC1A3, SLC35F2, TARBP1, TMEM59, MAL, OPTN, CLCA4, RIPK2, SIK1, ARHGEF2, RAB6B, FEM1C, GADD45A,
VGLL4, PREPL, IER5, ALOX5AP, P4HA2, ITK, SLC6A14, SFN, IFIT2, NUPR1, SERPINB5, SLC39A14, PARD3, GPI, BIRC3, ELL2, PLAGL1, LGALS13, GPC4, ADM, HDDC2, FEZ1, DEFA4, MSRB2, NAMPT,
MPO, TNFRSF12A, PLEKHB1, KLK11, LAMC2, SERPINH1, CD55, RPS17, PPP2R2A, ZC3H12A, CLCA2, LYPD3, PGAP3, STK38L, S100A2, ABHD5, OXTR, TGFA, STATH, FOLR1, KRT16, SLC12A2, TFF1, DNAJA3, GRAMD2B,
DEPTOR, SH3GLB1, ZNHIT6, CTSS, PRSS23, PPP1R15A, AREG, LARP6, CTSG, ZIC1, STOM, TACSTD2, TSLIG3A, SERPINB4, SNCA, SOD2, IGF2BP2, POLDIP2, DDX21, DSC2, TRIM38, PERP, ISG15, ATP5PD
